CDK19
Homo sapiens, Harmonizome dataset LINCS L1000 CMAP CRISPR Knockout Consensus Signatures

cyclin-dependent kinase 19. This gene encodes a protein that is one of the components of the Mediator co-activator complex. The Mediator complex is a multi-protein complex required for transcriptional activation by DNA binding transcription factors of genes transcribed by RNA polymerase II. The protein encoded by this gene is similar to cyclin-dependent kinase 8 which can also be a component of the Mediator complex. Alternative splicing results in multiple transcript variants encoding distinct isoforms. [provided by RefSeq, Jul 2014] (NCBI Entrez Gene Database, 23097)

Link: https://ncbi.nlm.nih.gov/gene/23097
Set type: gene perturbation
Association: gene-gene associations by differential expression of gene A following perturbation of gene B
Measurement: gene expression by L1000 assay

Increased expression (250):
HSPA1A, CALML5, NVL, CA2, KLF6, CXADR, KLK5, MAP7, DSP, IFI27, SELENOP, MX1, ID2, GCH1, TUBB2A, CTSV, ISG15, SCNN1A, PLIN2, CDH1, BEX4, CDKN1A, ITM2C, GAB2, PBX3,
PERP, IFI6, MVP, MEN1, PKP2, IFI44L, MBL2, DNAJB6, SLC38A2, ELL2, TRIP6, TENT5A, TDRD7, LGALS3BP, ESRP1, S100A7, BEX1, ADM, LAPTM4B, CLC, CCN3, CCND2, IRF7, C21orf91, PKD1P1,
IFIT1, HLA-B, CAMK2N1, IL6R, KLF4, MCM2, TXN, EGR1, RAB38, RAB11FIP1, EPCAM, TCP1, KRT18, CHGB, RSAD2, THBS2, SPRED2, MAGEA4, HOMER3, TP53BP2, MFAP5, ANKRD11, DHRS2, TCTA, SHTN1,
STK10, SCGB2A1, RBM47, CAPN3, TUBB4B, IFIT3, CXCL14, SCG5, IER5, HTATIP2, IFIH1, MAST4, LIMA1, CLIC5, COL15A1, TGFBR3, S100P, CTSC, PPP2CB, L1CAM, CASP10, PCNA, BMP2, ZNF91, TNFSF10,
SPATS2L, ZNF165, PIEZO2, AGAP1, PRUNE2, FRS2, DHDDS, GNAI1, BRD4, LCE2B, CYB5A, KLF9, HSPA2, RAP1GAP2, RIGI, HSPA6, CAST, GPX3, INAVA, ADAMTS5, GALNT3, SERPINI1, GAS6, TRIB3, PLAAT3,
GADD45A, SST, AMDHD2, DUSP5, RRAGC, HSPB8, INHBB, CSNK1E, DUSP10, SNAP25, CGA, RRAD, F2RL1, UCHL1, MGLL, FNDC3B, ABCG2, ELANE, SLC67A1, SOWAHC, PTER, CHAC1, SLC2A3, EIF6, ECM1,
XAF1, L1TD1, TUBB2B, OAS3, LARP1, MAPK13, SLC27A3, PUF60, THBS4, PXDN, CST1, ACTN4, TUBA4A, KRT20, TRAF3IP2, INSM1, PIK3CD, PACS2, FGFR1, SCGB1D2, IGF2R, AFF1, SPRY1, TEX10, PTGER3,
HTN1, FRMD4B, MPHOSPH8, AKR1C1, PPP1R15A, IRF1, DNAJA3, SLC39A6, MPO, HLA-C, H1-2, NOP56, ZBTB38, PAWR, YBX3, NKX2-2, IRS2, SQSTM1, ARHGAP12, KRT7, DUSP6, CDH3, AKR1C2, HMGA2, AACS,
SLC18A1, KLK7, PFKP, MELK, CASP7, CLDN7, NPIPA1, MKNK1, GAL, HLA-F, MAPKAPK2, ZIC1, FYN, ABHD4, USP36, TFRC, RET, USP18, STAT1, S100A14, TP53I3, ZNF281, INPP4B, EIF2AK3, RAB9A,
TJP2, HNRNPAB, TKTL1, DNAJC6, CST6, DSC1, DDX21, TAC1, TANK, CLPX, SPINT1, PILRB, DNAJA1, GPC3, TAF9, MAN1C1, BPHL, ASCL1, COL4A5, HTN3, ARMCX1, CHORDC1, TRPA1, STX3, RASSF1

Decreased expression (250):
CDK19, TMEM158, PRKCA, DPYD, TGM2, MGP, KRT15, SRGN, CCNB2, IGFBP2, CYP1B1, C4BPA, PPP1R3C, GABRP, TRPS1, MMP7, KRT13, EFEMP1, ALOX5, NUPR1, RGCC, ALDH1A2, NR2F1, LSM5, HLA-DOB,
SERPINA1, SLCO1B3, HMGB2, MMP12, TFPI, ANP32E, LYZ, CETN2, SERPINF1, OLFM4, COPS7A, SCGB1A1, NMU, FGFR3, ZNF185, SYNM, ACP3, NEK2, GNG11, RASGRP1, TBL1X, ICAM2, RNPS1, CYP2B6, CXCR4,
GLUL, IGFBP6, PENK, IL1RN, COL5A2, CIAPIN1, LGALS13, CHI3L1, RGS4, KIF20A, IGFBP4, HSD17B6, CHN1, RPA3, NNMT, R3HDM4, IL7R, EPAS1, CBX5, RFC5, DOCK4, MCUB, CLEC7A, SUSD4, ZBTB18,
RDH11, ANPEP, AQP9, IKBKE, POU2AF1, CD3D, SSX2IP, LMNB1, BNIP3, BNIP3L, PCP4, APIP, SFTPA2, LEF1, HSD11B1, TPM2, SLC37A4, CD1C, TGFB1I1, RARRES1, RAPGEF5, NIPSNAP2, MAD2L1, ALDH1A1, SAP30,
CD52, DCXR, IGSF6, AKT3, PLA2G7, LZTFL1, TYROBP, RPA2, CSF2RB, NUDT11, CCL18, CYP2C9, SFTPD, MARCO, CD48, CCL5, SPCS3, TREM1, RGS10, CD27, ST6GALNAC2, PAN2, CSGALNACT1, SLC25A15, AMD1,
SSBP2, METAP1, EFNB3, PRPS2, HCK, TSPYL5, NBL1, SLA, NUCKS1, MEX3D, XPNPEP1, HMGCR, IDO1, MACROD1, CCL19, CEP170, NAP1L1, PTP4A2, CD3E, DPY19L1, ACP5, GLUD1, PPP3CA, ARHGDIB, CHSY1,
THYN1, LEPR, SUB1, PAGE4, MYBL1, FGFR4, DLEU1, C7, SLC25A37, IGFBP1, ANP32A, COMMD8, SPOCK1, GSTM3, PKP1, TMEM106B, CD38, TMPRSS11D, BCL2A1, CARMIL1, TFF1, CNN1, NDUFA5, MRTFB, CD2,
IFT57, AGR2, E2F2, EIF2AK2, HMGN4, CSRP3, APOL1, GAPDH, TNC, EIF1AY, PID1, PPIH, CD93, MME, CRYBG1, C1orf54, CFI, FPR1, GPD1L, IFI30, KLHDC10, SCRG1, CD302, PDLIM4, LTA4H,
LSM6, POLD2, MAOB, RAC1, KLK2, GZMK, ITGB3BP, GSAP, CHIT1, RBM8A, WNT5A, CYP1A2, WDTC1, RWDD2B, PCOLCE, COPS4, SELENBP1, ANGEL2, CYP27A1, AMZ2, PKIA, TUBA1A, PRF1, G3BP2, DOK5,
LINC00339, CADPS2, MMP9, LMO3, TPGS2, VTCN1, SMAD6, NFIB, SFTPC, BZW2, SERPINA3, R3HDM2, CD1E, SMARCE1, SUV39H1, USP7, SRC, EMILIN1, ACTR3, LY96, SRD5A1, AKR7A2, GTF2H5, CYP2C18, CLEC4A
